Almonertinib (hydrochloride)_HCT15
Homo sapiens, Harmonizome dataset Tahoe Therapeutics Tahoe 100M Perturbation Atlas

Almonertinib (hydrochloride) perturbation in HCT15 cell line (Tahoe Therapeutics)

Set type: drug perturbation
Association: gene-drug perturbation associations by differential expression of gene following drug perturbation
Measurement: gene expression by RNA-seq

Increased expression (100):
- TPT1 (tumor protein, translationally-controlled 1)
- RPL35A (ribosomal protein L35a)
- FTL (ferritin light chain)
- RPS3 (ribosomal protein S3)
- MT2A (metallothionein 2A)
- RPS6 (ribosomal protein S6)
- TMSB10 (thymosin beta 10)
- RPS12 (ribosomal protein S12)
- RPS19 (ribosomal protein S19)
- RPS8 (ribosomal protein S8)
- RPLP1 (ribosomal protein lateral stalk subunit P1)
- RPL37A (ribosomal protein L37a)
- S100A9 (S100 calcium binding protein A9)
- RPLP2 (ribosomal protein lateral stalk subunit P2)
- RPL36 (ribosomal protein L36)
- RPL9 (ribosomal protein L9)
- RPL26 (ribosomal protein L26)
- HNRNPH1 (heterogeneous nuclear ribonucleoprotein H1)
- RPL23 (ribosomal protein L23)
- RPL18 (ribosomal protein L18)
- RPLP0 (ribosomal protein lateral stalk subunit P0)
- MIDN (midnolin)
- SLC25A37 (solute carrier family 25 member 37)
- CTNNB1 (catenin beta 1)
- VIM (vimentin)
- RPS2 (ribosomal protein S2)
- RPS27 (ribosomal protein S27)
- GAPDH (glyceraldehyde-3-phosphate dehydrogenase)
- RPS17 (ribosomal protein S17)
- RPS14 (ribosomal protein S14)
- RPL27 (ribosomal protein L27)
- ZC3HAV1 (zinc finger CCCH-type containing, antiviral 1)
- B2M (beta-2-microglobulin)
- EIF1 (eukaryotic translation initiation factor 1)
- RPL5 (ribosomal protein L5)
- POTEF (POTE ankyrin domain family member F)
- RPS16 (ribosomal protein S16)
- AKAP12 (A-kinase anchoring protein 12)
- RPL12 (ribosomal protein L12)
- RPL17-C18orf32 (RPL17-C18orf32 readthrough)
- PLAUR (plasminogen activator, urokinase receptor)
- RPL28 (ribosomal protein L28)
- RPL35 (ribosomal protein L35)
- LDHA (lactate dehydrogenase A)
- ISG15 (ISG15 ubiquitin like modifier)
- RPS4X (ribosomal protein S4 X-linked)
- NQO1 (NAD(P)H quinone dehydrogenase 1)
- RPL27A (ribosomal protein L27a)
- ASPH (aspartate beta-hydroxylase)
- RPS29 (ribosomal protein S29)
- LOC102724023 (glutamine amidotransferase class 1 domain containing 3B)
- PRDX2 (peroxiredoxin 2)
- RACK1 (receptor for activated C kinase 1)
- RPL31 (ribosomal protein L31)
- RPL38 (ribosomal protein L38)
- RPS13 (ribosomal protein S13)
- SQSTM1 (sequestosome 1)
- SRSF11 (serine and arginine rich splicing factor 11)
- RPS25 (ribosomal protein S25)
- RPS23 (ribosomal protein S23)
- YBX3 (Y-box binding protein 3)
- EGR1 (early growth response 1)
- HLA-B (major histocompatibility complex, class I, B)
- PGK1 (phosphoglycerate kinase 1)
- RPS20 (ribosomal protein S20)
- RPL36A (ribosomal protein L36a)
- UQCRB (ubiquinol-cytochrome c reductase binding protein)
- SEC61G (SEC61 translocon subunit gamma)
- RPS27A (ribosomal protein S27a)
- RPS21 (ribosomal protein S21)
- FN1 (fibronectin 1)
- IFITM3 (interferon induced transmembrane protein 3)
- RPS24 (ribosomal protein S24)
- SERPINE1 (serpin family E member 1)
- RPL37 (ribosomal protein L37)
- RPL7 (ribosomal protein L7)
- RPL34 (ribosomal protein L34)
- IGFBP3 (insulin like growth factor binding protein 3)
- COX6A1 (cytochrome c oxidase subunit 6A1)
- RBM39 (RNA binding motif protein 39)
- WSB1 (WD repeat and SOCS box containing 1)
- RPL11 (ribosomal protein L11)
- TIMP1 (TIMP metallopeptidase inhibitor 1)
- UBE2V2 (ubiquitin conjugating enzyme E2 V2)
- S100A14 (S100 calcium binding protein A14)
- IER2 (immediate early response 2)
- QSOX1 (quiescin sulfhydryl oxidase 1)
- TPI1 (triosephosphate isomerase 1)
- RIGI (RNA sensor RIG-I)
- RPL15 (ribosomal protein L15)
- COX6C (cytochrome c oxidase subunit 6C)
- RPL13A (ribosomal protein L13a)
- TXNIP (thioredoxin interacting protein)
- RPL19 (ribosomal protein L19)
- WARS1 (tryptophanyl-tRNA synthetase 1)
- ELF3 (E74 like ETS transcription factor 3)
- SUMF1 (sulfatase modifying factor 1)
- DDIT4 (DNA damage inducible transcript 4)
- HLA-A (major histocompatibility complex, class I, A)
- SERINC1 (serine incorporator 1)

Decreased expression (100):
- AHNAK (AHNAK nucleoprotein)
- HSP90B1 (heat shock protein 90 beta family member 1)
- FAT1 (FAT atypical cadherin 1)
- PTMA (prothymosin alpha)
- PABPC1 (poly(A) binding protein cytoplasmic 1)
- HSPA5 (heat shock protein family A (Hsp70) member 5)
- MKI67 (marker of proliferation Ki-67)
- HSP90AB1 (heat shock protein 90 alpha family class B member 1)
- UBC (ubiquitin C)
- SEC31A (SEC31 homolog A, COPII component)
- PDIA3 (protein disulfide isomerase family A member 3)
- HSPD1 (heat shock protein family D (Hsp60) member 1)
- GBE1 (1,4-alpha-glucan branching enzyme 1)
- FHIT (fragile histidine triad diadenosine triphosphatase)
- BIRC6 (baculoviral IAP repeat containing 6)
- CANX (calnexin)
- PATJ (PATJ crumbs cell polarity complex component)
- TOP2A (DNA topoisomerase II alpha)
- DLG1 (discs large MAGUK scaffold protein 1)
- CNOT2 (CCR4-NOT transcription complex subunit 2)
- AGAP1 (ArfGAP with GTPase domain, ankyrin repeat and PH domain 1)
- LMAN1 (lectin, mannose binding 1)
- ENO1 (enolase 1)
- P4HB (prolyl 4-hydroxylase subunit beta)
- LRBA (LPS responsive beige-like anchor protein)
- GSPT1 (G1 to S phase transition 1)
- PRRC2B (proline rich coiled-coil 2B)
- CCND1 (cyclin D1)
- NF1 (neurofibromin 1)
- HDLBP (high density lipoprotein binding protein)
- TUBB (tubulin beta class I)
- P4HA1 (prolyl 4-hydroxylase subunit alpha 1)
- ANLN (anillin, actin binding protein)
- LCORL (ligand dependent nuclear receptor corepressor like)
- AP3B1 (adaptor related protein complex 3 subunit beta 1)
- RAPGEF2 (Rap guanine nucleotide exchange factor 2)
- KPNB1 (karyopherin subunit beta 1)
- MED13L (mediator complex subunit 13L)
- APBB2 (amyloid beta precursor protein binding family B member 2)
- RSL1D1 (ribosomal L1 domain containing 1)
- LRPPRC (leucine rich pentatricopeptide repeat containing)
- USP34 (ubiquitin specific peptidase 34)
- CENPF (centromere protein F)
- CD2AP (CD2 associated protein)
- RAB1A (RAB1A, member RAS oncogene family)
- MGAT5 (alpha-1,6-mannosylglycoprotein 6-beta-N-acetylglucosaminyltransferase)
- ZNF638 (zinc finger protein 638)
- YY1 (YY1 transcription factor)
- GFPT1 (glutamine--fructose-6-phosphate transaminase 1)
- PFKP (phosphofructokinase, platelet)
- PHLDA1 (pleckstrin homology like domain family A member 1)
- PDXDC1 (pyridoxal dependent decarboxylase domain containing 1)
- PRKDC (protein kinase, DNA-activated, catalytic subunit)
- COPA (coat protein complex I subunit alpha)
- CDK12 (cyclin dependent kinase 12)
- LTN1 (listerin E3 ubiquitin protein ligase 1)
- TBC1D5 (TBC1 domain family member 5)
- IMMP2L (inner mitochondrial membrane peptidase subunit 2)
- HMGA2 (high mobility group AT-hook 2)
- CDC42BPA (CDC42 binding protein kinase alpha)
- ARF4 (ARF GTPase 4)
- UBR5 (ubiquitin protein ligase E3 component n-recognin 5)
- PPP2R5E (protein phosphatase 2 regulatory subunit B'epsilon)
- ARHGEF12 (Rho guanine nucleotide exchange factor 12)
- TTC3 (tetratricopeptide repeat domain 3)
- KDM4C (lysine demethylase 4C)
- FUS (FUS DNA/RNA binding protein)
- SMARCC1 (SWI/SNF related BAF chromatin remodeling complex subunit C1)
- EPRS1 (glutamyl-prolyl-tRNA synthetase 1)
- TENM3 (teneurin transmembrane protein 3)
- IARS1 (isoleucyl-tRNA synthetase 1)
- FRMD5 (FERM domain containing 5)
- SETX (senataxin)
- RAD21 (RAD21 cohesin complex component)
- ZFC3H1 (zinc finger C3H1-type containing)
- NBAS (NBAS subunit of NRZ tethering complex)
- GDI2 (GDP dissociation inhibitor 2)
- CEP192 (centrosomal protein 192)
- MSI2 (musashi RNA binding protein 2)
- DEK (DEK proto-oncogene)
- HMGB2 (high mobility group box 2)
- SOS1 (SOS Ras/Rac guanine nucleotide exchange factor 1)
- UBE2E2 (ubiquitin conjugating enzyme E2 E2)
- GOLGB1 (golgin B1)
- BPTF (bromodomain PHD finger transcription factor)
- S100A10 (S100 calcium binding protein A10)
- QSER1 (glutamine and serine rich 1)
- RBM26 (RNA binding motif protein 26)
- GOLGA4 (golgin A4)
- ERC1 (ELKS/RAB6-interacting/CAST family member 1)
- SEC24D (SEC24 homolog D, COPII component)
- TPM4 (tropomyosin 4)
- ECT2 (epithelial cell transforming 2)
- CADPS (calcium dependent secretion activator)
- HSP90AA1 (heat shock protein 90 alpha family class A member 1)
- MEF2A (myocyte enhancer factor 2A)
- MYOF (myoferlin)
- NPM1 (nucleophosmin 1)
- TAOK1 (TAO kinase 1)
- SERINC5 (serine incorporator 5)
